BRD-K92180676
Homo sapiens, Harmonizome dataset LINCS L1000 CMAP Chemical Perturbation Consensus Signatures

Set type: small molecule perturbation
Association: gene-small molecule associations by differential expression of gene following small molecule perturbation
Measurement: gene expression by L1000 assay

Increased expression (197):
FEZ1, ASCC3, PTPN11, SNTB1, PXN, USP34, TNIK, IARS1, NRCAM, OSBPL3, CLIP1, EEA1, HACD3, SAMHD1, ITPR2, CBL, UFM1, EDEM3, CHM, LPP, PALMD, DMD, RGS17, JAKMIP2, FBXW2,
ASH1L, ABCA1, RC3H2, PRNP, HMBOX1, EXOC5, HLCS, RHOBTB3, ADCY7, PAFAH1B2, PRMT2, GH1, MAP3K2, UGT2B28, KPNA4, GTF2I, AICDA, PARVA, VPS13B, PIK3CA, XPOT, RAB3D, CDC50A, PTPRZ1, COL4A1,
PSMG1, ECHDC1, ATP2A2, SET, N4BP3, NAA35, DCBLD2, ARHGEF11, EFR3A, CAPRIN1, GCN1, RAP1A, KMT5A, ART3, EHMT1, CDC14A, ZFHX3, WDR1, OXTR, CLEC16A, POPDC3, DELE1, KCNA3, SAP30L-AS1, GLUD2,
TAS2R7, TRIP6, UBR5, DNMT1, SUPT20H, TANC2, CSHL1, GABBR2, PCDHGA3, ST8SIA5, TLN1, CDH12, TNFSF8, HELZ, LMAN1, TP63, CSH1, MGAT4B, TMOD3, RBM26, MYO9B, SLC2A9, ERAP1, AP2B1, SF3B4,
MAPK8, DOCK9, TMCC1, HTR1F, IL36G, MYO1B, PDPR, PEX6, RAB3GAP2, SYPL1, ELAVL1, NID1, DOCK4, CANX, PODXL, BICD2, TRIM22, MCM3AP-AS1, PAM, PREX2, WDR77, DNAAF5, FAM120A, DOCK2, ETV6,
TNNC1, GART, PEA15, KANK1, RPL5, ADGRE1, VDAC1, ADAM19, DDR1, RHBDF2, MLLT10, RPL12, ENTREP1, CHST2, RPRD1A, CNOT6, FNDC3B, HDGFL3, ADAM10, ST8SIA4, ITGA6, AP3D1, PLEK2, AGPAT5, TGFB1,
IPO5, PROSER1, KLHL12, MECP2, CALCRL, GJB4, RAB14, GSDME, CNBP, TMEM120B, UBA6, GTPBP4, SPIN1, PTPRJ, SOS1, ABCF2, GNA14, STT3A, COL4A2, TM9SF4, TARS1, DOCK10, ENOSF1, GTF2F2, FAM86B1,
CBS, ATF6B, H2AZ2, TPP2, CALD1, GRPEL1, HUWE1, SLC35E2B, FOLR1, ANAPC1, PSG6, MCCC2, SLC38A1, CAD, CHD9, DOCK6, METTL16, AKAP11, ADPRH, REV3L, CD47, CDH18

Decreased expression (173):
RAE1, H2BC21, UBE2C, CNPPD1, MT1M, S1PR4, H1-0, ANKMY2, TMCO1, ARMCX5, RFWD3, LCMT1, ZFP36L2, ORC5, DPT, YIPF1, ZNF430, TARP, OAZ2, ABHD10, ACACB, STMN1, MED8, RECQL4, MT1F,
CCL5, DDHD2, SRSF5, MUL1, CD2BP2, S100A13, NBL1, TERF2IP, NFYC, P4HA1, RAB8A, ABRAXAS2, SNX6, TUBB4A, GULP1, FAAH, KLRK1, RNF41, CD2, GLOD4, H2AC8, GPATCH1, MT1G, AP3M2, TMEM106C,
UFSP2, HOXC5, TFF1, AURKA, POLR2H, TNFAIP8, GTPBP1, TRIP4, KIF22, RBM48, TOMM70, NENF, ANKRD49, LHPP, CRAT, LPAR1, GCG, ZNF764, MAP6D1, HSD17B7, GOLGA7, ADIRF, IFNB1, CXCL3, FAABTP,
TMEM62, TCN1, LZTFL1, TK1, GCH1, BUD23, HSD17B11, RBM22, ASH2L, TNFSF13, DERL2, GRM3, VDAC3, CIB2, PTK7, POLB, BTN3A1, AGAP2, RXRB, TUBD1, YJU2B, H1-10, RAMP1, ZMPSTE24, H2BC3,
BANP, USP1, CLASRP, TTC39A, ZNF768, CEACAM7, IP6K2, KDM4A, EMC3, ABI3BP, CLGN, COX6B1, GSS, PGLYRP1, ITGB3BP, CTRB2, VKORC1, ZNF267, RETREG3, H2AC6, PIP4K2C, ASCC1, BSCL2, ZNF266, SLC25A14,
RALGAPA1, RAB13, ADGRG3, TMEM11, TMEM97, NDUFB11, TTI2, COX11, COL2A1, DYNLRB1, NAT1, H1-2, CELA2A, CDCA8, PARD6A, FAM162A, IFT52, GABARAPL2, RASL11B, ZNF35, SLC35A1, PANK2, ZMYM1, AGA, ITM2C,
GFOD3P, FAM111A, OLFML1, FNTA, RBMX2, GLB1, ZSCAN16, TRAPPC3, UBB, ATP5MJ, MAP2K3, TMX2, GABARAPL1, ISLR, ZFYVE16, BCORL1, YPEL1, SNHG32, IST1, NFE2L2, AKIRIN1, BTBD7, PNLIP
